Gene list: BRD-K63828191_-666_HEPG2_6.0_h_10.0_um
Species: Homo sapiens
Database: Harmonizome dataset LINCS L1000 CMAP Signatures of Differentially Expressed Genes for Small Molecules
Set type: small molecule perturbation
Association: gene-small molecule associations by differential expression of gene following small molecule perturbation
Measurement: gene expression by L1000 assay

Increased expression (48):
1060P11.3, ACTN1, ANXA3, APOBEC3B, ARMCX6, ATF1, BASP1, BHLHE40, CTSZ, CXCL5, CYP51A1, DUSP22, EGR3, EMP3, ENC1, EVL, EXOSC4, FOLR1, FOXO3, GNA11, GRB14, HDAC6, HMGCS1, HOXC6, IL13RA1,
IQGAP2, ITGBL1, KIF14, KLF2, MSX1, NPC2, PDLIM5, PEBP1, PKM, PLAC8, PON2, PRAME, PSD3, RPS11, SET, SLC19A2, SLC25A14, SNF8, SRC, TCIM, TENT5A, UBL3, UGCG

Decreased expression (80):
ACTG2 ADIRF ANPEP ANXA2 ARHGDIB ASCL1 BTG2 C1QA CAV1 CCNE2 CD9 CD93 CPE CSTA CYP4B1 DPYSL3 EFEMP1 ETS1 FABP5 FAM107A FHL1 FUT1 FUT9 GATA3 GBP2
GJA1 GUSBP11 HBB ID4 IGFBP7 IGL INA KCTD12 KRT14 KRT15 LAMA4 LAPTM5 LPAR6 LYZ MCAM MMP2 MSMB MTERF3 MZB1 NEBL NPIPB3 P3H2 PAF1 PDE8B PELI1
PERP PTGS1 PTN PTPRK PTPRN2 PTPRZ1 PXDN RAPGEF5 RCBTB2 RFNG RGCC RGS5 S100A8 SCD5 SELE SNX7 SPARC STAB1 SULF1 SYNM TF TM9SF3 TRIM29 TSPAN12 TUSC3
UBE2J1 XIST ZFP36 ZHX2 ZNF264
